Set: CPC008 PC3 6H-BRD-K54687541-10.0
Species: Homo sapiens
Database: Enrichr library LINCS L1000 Chem Pert
Set type: genes differentially expressed after treatment with a drug or compound
Resource: https://clue.io/

Up-regulated or higher (51):
- MOG (myelin oligodendrocyte glycoprotein)
- PEA15 (proliferation and apoptosis adaptor protein 15)
- RALGDS (ral guanine nucleotide dissociation stimulator)
- ITPK1 (inositol-tetrakisphosphate 1-kinase)
- CCND3 (cyclin D3)
- ANKRA2 (ankyrin repeat family A member 2)
- ZNF329 (zinc finger protein 329)
- SLC26A1 (solute carrier family 26 member 1)
- CCNC (cyclin C)
- IL6ST (interleukin 6 cytokine family signal transducer)
- PPP1CA (protein phosphatase 1 catalytic subunit alpha)
- TCF12 (transcription factor 12)
- LAMB4 (laminin subunit beta 4)
- NPAS2 (neuronal PAS domain protein 2)
- OPRM1 (opioid receptor mu 1)
- CAPN9 (calpain 9)
- HLTF (helicase like transcription factor)
- P2RY13 (purinergic receptor P2Y13)
- GABRQ (gamma-aminobutyric acid type A receptor subunit theta)
- ASB4 (ankyrin repeat and SOCS box containing 4)
- ENDOU (endonuclease, poly(U) specific)
- DECR2 (2,4-dienoyl-CoA reductase 2)
- RETREG2 (reticulophagy regulator family member 2)
- CAPG (capping actin protein, gelsolin like)
- TMT1A (thiol methyltransferase 1A)
- CACNA1I (calcium voltage-gated channel subunit alpha1 I)
- HSPG2 (heparan sulfate proteoglycan 2)
- CDC14B (cell division cycle 14B)
- ACAD8 (acyl-CoA dehydrogenase family member 8)
- CTRB2 (chymotrypsinogen B2)
- CHML (CHM like Rab escort protein)
- CD24 (CD24 molecule)
- BRD3OS (BRD3 opposite strand)
- COPS7B (COP9 signalosome subunit 7B)
- LHCGR (luteinizing hormone/choriogonadotropin receptor)
- SHTN1 (shootin 1)
- KCNMA1 (potassium calcium-activated channel subfamily M alpha 1)
- COPS8 (COP9 signalosome subunit 8)
- STAMBP (STAM binding protein)
- PNLIPRP2 (pancreatic lipase related protein 2 (gene/pseudogene))
- ARHGEF6 (Rac/Cdc42 guanine nucleotide exchange factor 6)
- ENPP1 (ectonucleotide pyrophosphatase/phosphodiesterase 1)
- ITSN2 (intersectin 2)
- HLF (HLF transcription factor, PAR bZIP family member)
- PSTPIP2 (proline-serine-threonine phosphatase interacting protein 2)
- HMBS (hydroxymethylbilane synthase)
- DPF2 (double PHD fingers 2)
- IFT81 (intraflagellar transport 81)
- APOA1 (apolipoprotein A1)
- CALY (calcyon neuron specific vesicular protein)
- ITGA6 (integrin subunit alpha 6)

Down-regulated or lower (54):
AASS, ACTL7A, ADO, ADRB3, ALG12, AQP1, ARHGAP35, BABAM2, BTF3P11, CAMSAP2, CASP3, CDK6, CEP164, CHIC2, CHRNG, CPNE6, DLG5, DR1, DSP, ELK4, FHL1, HFE, KRAS, LAGE3, MARCKS,
MYLK, NR1I2, NRAS, NUP93, OSGIN1, PCM1, POLR1HASP, PPP1R17, PPP6R1, PRR15L, PSMA7, RBM6, RHOV, TCERG1, UBR5, USP29, YWHAQ, ZNF839, ZNF84, ZNF93, ZNHIT1, ZNRF4, ZP2, ZPBP, ZRSR2,
ZSCAN12, ZSCAN16, ZYX, ZZEF1
